# MOAP1

Organism: Homo sapiens
Source: CM4AI KOLF21J CRISPRi Gene Perturbation Atlas, Harmonizome

Up-regulated genes (227):
ACTR3C ADARB2 ADAT1 ADGRA1 AFM AHSG AIFM3 ALDH1A1 ALOX15B AMZ1 ANKRD1 ANKRD62 ANO6 ARID3A ARL14EPL ASB10 ASB12 ASCL3 ASDURF ATP13A5 BCDIN3D BDKRB2 BIRC5 C10orf105 C16orf78
C1QL4 C1QTNF9B C2CD4B C3orf80 CA7 CCDC13 CCDC9B CCR3 CD274 CD70 CERKL CETN3 CFAP410 CFAP99 CLBA1 CLEC20A CLEC4G CLEC6A CLEC7A CLNK CPA2 CPLX3 CRH CSPG4 CSPP1
CSTA CXCL2 CXCR4 CXorf66 CYP2C19 DGAT2L6 DHX16 DMBX1 DMKN DMRT1 DNAAF8 DOK1 EFCAB9 ELOA2 ENDOU ERVW-1 FABP9 FGF21 FRG2C GAD1 GAGE10 GALP GALR3 GBX1 GDF6
GDNF GJB2 GLYATL3 GNG8 GPX5 GRAMD1C GSTT2B GYS2 HAPLN2 HES4 HFM1 HMGCLL1 HNF1B HORMAD1 HUS1B IBA57 ICAM3 ITPRID1 KHDC1L KLK2 KPNA5 LBP LDHC LGALS12 LRG1
LRP8 LRRC24 LRRC74B LY6E LY96 MAP1LC3B2 MAP3K7CL MAP7D3 MEIOSIN MMP3 MOBP MPIG6B MRTFB MS4A13 MS4A4E MUC17 NACA2 NAT9 NDNF NDRG1 NDUFV2 NEU4 NLRC3 NLRP13 NOTCH2NLB
NOX1 NPFFR1 NPIPA7 NPIPA9 NRXN2 NUDT5 OFD1 OR2A1 OR2A12 OR2AJ1 OR51A4 OR51B2 OR56A4 OR6F1 OR9Q1 OTOP2 OXER1 PAX5 PCDHGA2 PCDHGA3 PGAM2 PGM2 PGPEP1L PITX3 PKHD1L1
PLK5 PNPLA1 POF1B POPDC2 PRAP1 PRB4 PRR14 PRSS23 PSMB7 PTCRA PTPN23 PXT1 QRFP RAD54L RAPSN RASGRF2 RBBP8NL RBM3 RCVRN RDH16 RGPD4 RNASE1 RNASE11 RNASE6 RNF222
RPEL1 RSAD2 RUNX3 SAMD5 SETSIP SFTPB SGK2 SHC4 SHISA3 SHOX SLC7A1 SLCO2B1 SMC4 SMCO2 SMIM38 SNTG1 SPACA3 SPAG4 SPDYE21 SPEM1 SPINK13 SPINT4 SPMAP2L SRBD1 STKLD1
STOML3 STPG1 SYT15B SYT5 TAT TBPL2 TBX18 TBX5 TLR7 TM4SF1 TM9SF2 TMEM31 TMPRSS4 TMPRSS5 TNFRSF14 TPTE TTLL12 TYMS VAV1 VSIR VWC2L WFDC13 WFDC8 WNK2 ZAR1
ZNF593OS ZNF777
